MBD1 KO MOUSE GSE52547 CREEDSID GENE 2835 DOWN
Mus musculus (genes given as human orthologs), ChEA3 benchmark signatures

Content: genes that go down after a single transcription factor is knocked out, knocked down or overexpressed (GEO study)

Genes (195):
FSD2, DERA, MRC1, CEACAM18, GPRIN3, TMEM126B, PTPN22, MCTP2, GUCA2B, CSN1S2AP, SMR3A, RXFP3, APOC3, LCN12, CRHBP, LMOD1, CTU1, SLC60A1, LIPG, ME2, SERPINA7, CRISP3, ANXA13, TRIM21, CADPS,
MUCL1, ANXA10, GPR50, HTR1A, IL13RA2, PRR9, SNTN, THNSL2, P2RY12, PLA2G4C, DIO2, ZCWPW2, CLRN3, IQCH, LCN8, TMEM207, BRINP3, SMCP, NHERF4, ALKBH1, CCNB1IP1, HOXD4, F10, P2RY13, LCE1C,
RGS7BP, PDIA5, MALL, TMIGD1, CALCR, RHAG, SERTAD4, FKBP11, LCE1E, GABRA6, ITGA10, WEE2, CCDC162P, SERPINB11, GPX7, PLCZ1, NGRN, PRDX5, CACNA2D3, PKLR, APOA4, IL38, PLA2G7, MBD1, ABHD17C,
GIMAP1, BCHE, EXD1, GZMB, SPTLC3, CATSPER2, TDO2, FJX1, TTC34, HTRA4, UGT1A9, SEC11C, VAX2, LHFPL1, SPRYD4, CLDN2, FAM135B, REEP6, NMBR, TGM3, ORM1, HSD17B6, TH, GRHL1, APOC2,
MS4A10, SETMAR, CFAP53, DKK2, OSTN, BICD1, SEPTIN5, TRIM31, SYNPR, SYT17, SPRR2F, OTOR, TM4SF20, DEGS2, HSPB7, LPCAT2, HEBP1, APOA1, CRISP1, MMP20, HDHD2, AGMAT, TTLL7, CLCA1, LMNTD1,
TKFC, KRT6A, LGALS4, F3, EPYC, CDH26, BMAL2, EPGN, PRAP1, CLCA2, KRT84, CBX7, SPINK5, LIPN, CCDC63, BTBD3, ARHGAP6, RGS5, TNFAIP6, TTR, PDGFB, MLKL, VNN3P, TNFSF4, BBS12,
KLHL25, REG3A, FEV, GSTA4, CDC42EP2, COQ7, CLDN12, SPRR2G, SLC16A14, TFAP2B, ASIC5, NARS1, MRO, HDDC3, PDCL2, FIBIN, CKMT1A, PCSK1, ELL3, SPINK4, COPRS, LIPM, AMY1A, NR1I3, HAUS1,
CHRM5, FGF3, IL17D, CETN2, KPRP, AZGP1, KCNE3, PAK1, MGST1, PPARA, STYXL1, MUC15, RBFA, MRPS35, PPP1R3F, SLC51B, MXRA8, GREM1, IL24, GUCA2A
